Organism: Mus musculus
Source: Enrichr library Microbe Perturbations from GEO
Set type: genes differentially expressed after infection
Resource: http://www.ncbi.nlm.nih.gov/geo/

Up-regulated or higher (332):
Chi3l1, Cxcl12, Ly6a, Tnfaip2, Cxcl13, Timp1, Ly6i, Ch25h, Sod2, Psmb8, Cd274, Gapdh, Txn1, Pgk1, Pdpn, H2ac23, Col3a1, Cstb, Col1a2, Il1rn, Slfn4, Rsad2, Slfn1, Lst1, Ifi211,
Ckap4, Capns1, Vasp, Fcer1g, Fos, Oas1a, C3, Rhog, Ly6c1, Ccl3, Col5a2, Slpi, Lcp1, Igtp, Slc26a4, Fcgr1, S100a11, Alox5ap, Socs3, Psap, Marco, Ccl12, Cd14, Col1a1, Tnc,
Eno1b, Ninj1, Esd, Tgtp1, Tmem176a, Npc2, Cd177, Cdk1, Hcar2, E430024C06RIK, Spi1, Stat2, Hmox1, Lgmn, Il33, Wdr1, Mt1, Slc11a1, Atrip, Chil3, Tspan4, Psme2, Fcgr2b, Parp12, Tmem176b,
Clec4d, Serpina3n, C1qc, Pcna, Emp3, S100a9, Ly86, Lilrb4a, Junb, Gbp7, Clic1, Bst2, Gbp6, Serpine1, Hcls1, Cyba, Fcgr4, H2-T23, Glrx, Bcl2a1a, Selplg, Bhlhe40, Lcn2, Mif, Plod3,
Stat1, Cd52, Col4a1, Pnp, D17H6S56E-5, Parp9, Rtp4, Tifa, Bex3, Grina, Samhd1, Eif5a, Cxcl16, Col6a3, Cfl1, Psmd14, Tapbp, Ifi44, Rnf149, Actg1, Ftl1, Tceal9, Egr1, Wfdc21, Isg20,
Ccrl2, Hspa8, Clec4e, Krt8, Usp18, Gbp2, Gm16374, Ctsa, Icam1, Clec4n, Ms4a7, Ndufa3, Ifi27l2a, Sdcbp, Hp, Marcksl1, Pigr, Rnh1, Nfkbia, Ctsb, Saa3, Laptm5, Ctsh, Itgb2, Pnp2,
Lgals3, Plek, Oasl2, Col6a2, Ikbke, Actr2, Arpc4, Daxx, Fxyd5, Ms4a4c, Clec7a, Fn1, Skap2, Atp6v0c, Actb, Tmsb4x, Cd72, Cxcl2, Psme1, Ccl9, LOC100503055, Cyrib, Pdia3, Fth1, Ccl2,
Lgals9, Mndal, Basp1, AF251705, Ifit3, Ctsc, Gpr84, Arpc2, Aif1, Ifit2, Irf1, Capza2, Sema4d, C1qa, Prkcd, Sh3bgrl3, Iigp1, Sting1, Mt2, Erdr1x, S100a6, Esyt1, Acp5, Adgre1, Psmb10,
Zfp36, Grn, Capg, Cxcl9, Eif4a1, Prdx5, Irgm1, Serpina3m, Nfkb1, Arpc1b, Irf7, Vmp1, Myd88, 1200016E24RIK, Ranbp1, Ms4a6b, Ifi205, Pla2g7, Efhd2, 3930401B19Rik, Oasl1, Socs1, Serpina3g, Ctsz, Tspo,
Ctss, Ifitm3, Cxcl10, Lap3, Retnla, Ostc, Ifitm1, Actr3, Lgals1, Psmb9, Ifi35, Trim30a, Ifi30, Cndp2, AW112010, Krt18, Reg3g, Rps2, C1qb, Litaf, Tubb5, Zbp1, Hspa5, Tgm2, Pfn1,
Dnajb11, Plac8, P4hb, Ifih1, Mpeg1, Shisa5, Sdf2l1, Ccl8, Plec, Cfb, Parp14, S100a8, Ifi209, Tlr2, Pdia6, Rpsa, Cd53, Aprt, Nme2, Ccl7, Isg15, Tnip1, Acod1, Tgfbi, Oas3,
Psma4, Tnfrsf1b, Krt7, Lrg1, Lgals3bp, Clu, Ctps1, Msrb1, Ifit1, Manf, Slc15a3, Mgp, Serpinh1, Trafd1, Irgm2, Gm12481, Casp4, Rac2, Tyrobp, Ctsd, Calr, Cebpb, Pomp, Slamf9, Srgn,
Mx1, Il1b, C3ar1, Plin2, Psma2, Hck, Muc5b, Tnfrsf1a, Sftpd, Ldha, Serpinb9, H2az1, Gm8225, Slfn2, Ifi47, Ccl4, Fbn1, Arhgdia, Sec61g, Ctsk, Cd68, Oas2, Il18bp, Hspd1, Arhgdib,
Arg1, Rpl41, Serp1, Fpr2, Cd300lf, Ms4a6d, Pkm

Down-regulated or lower (268):
Ptprb, Jup, Amotl2, Selenop, Rps16-ps2, Igkv15-103, Sash1, Foxa1, Cdc42bpa, Gabarapl1, Mprip, Cyp2f2, Txnip, Ccni, Clec14a, Ldhb, Gas6, Prickle1, Hsd11b1, AU021092, Apln, Gstm1, Lpcat1, Itga8, Tcf21,
Mylip, Tprg1l, Ogn, F2r, Eif1, Rpl21, Sptbn1, Hp1bp3, Chmp5, Nedd4, Igfbp6, Cadm1, Rpl27a, Slc34a2, Tmt1a, Tppp3, Mgst1, Ephx1, Emp2, Dcn, Tspan2, Fmo2, Myh14, Rnase4, Bri3,
Cdo1, Aldh1a1, Rpl7, Cavin2, Adgre5, Sftpb, Ctnnd1, Gsn, Ctla2a, Epas1, Rpl17-ps9, Mxra8, Acvrl1, Rps27a, Pecam1, Hsd17b11, Neat1, LOC100048552, Sox18, Rps11, Mylk, Morf4l1-ps1, Gsto1, Scube2, Cav1,
Pdlim2, Eef2, Eef1a1, Mal2, Adipoq, Npnt, Snrk, Esam, Scnn1a, Sftpc, Cyp4b1, Scgb1a1, Wfdc2, Cyp2e1, Rps14, Wasf2, Tmbim1, Gstm2, Calm2, Skp1, Cd79a, Gm12191, Nherf2, Nr1d1, Rps19,
Myl7, Cyth3, Ltbp4, Aplnr, Timp2, Rpl3, Cdh5, Tmcc2, Ctnnb1, Zfp526, Ddit4, Macf1, Cd24a, Bpifa1, Selenbp1, Inmt, Fhl1, LOC100503721, Gpc3, Dpep1, Igfbp5, Gm5805, Pgrmc1, Tjp1, Jchain,
Prelp, Rps21, Kctd10, Fbln5, Irs1, Upk3b, Tns1, Igfbp2, Srsf5, Rps15, Cldn5, Cirbp, Scd2, Cat, Aldh1a7, Lims2, Tspan7, Gstp1, Rpl4, Igkv8-30, Plekhb1, Rps29, Cfd, Pcolce2, Gm10268,
Iscu, Ager, Sptan1, Eif4h, Tacc2, Rps27rt, Itpkb, Map1lc3b, Oaz1, Pltp, Pink1, Cd36, Rpl35a, Eif4a2, Gm13430, Hc, Cav2, Ramp2, Rps28, Thbd, Higd1c, Tm4sf1, Jund, Smad6, Eng,
Fermt2, Timp3, Cbr2, Pmp22, Dock9, Lyz1, Fgf1, Gm4076, GM19558, Kdr, Septin4, Fam174b, Dstn, Rps15a, Ca3, Atp2a3, Rpl31-ps12, Scgb3a1, Spint2, Limch1, Hopx, Actc1, Sox7, Mfge8, Clic3,
Spry1, Plvap, Chchd10, Saraf, Aox3, Adgrl4, Cd81, Hpgd, Cnn2, Tmbim6, Appl2, Itm2b, Rabac1, Pon1, Chchd2, Methig1, Oaz2, Atp1b1, Igkv6-23, Cst3, Ighm, Abca8a, Crip2, Aplp2, Mfap4,
Cyb5a, Smpdl3a, Scd1, Arrb1, Cyp2b10, Cyp2s1, Cldn18, Bmp6, Tek, Rpl17-ps10, Ndst1, Scgb3a2, Prdx6, Paip2, Eif3f, Dcxr, Eif4g3, Nrp1, Icam2, Ehd4, Myzap, Klhl5, Fasn, Plpp3, Arhgef12,
Ces1d, Tns2, Myl12b, Tspan13, Fmo1, Plagl1, Ypel3, Por, Ankrd44, Bex2, Clstn1, Rps23, Aqp1, Dazap2, Rpl10, Elovl5, Lyz2, BC094435

Gene set: Chlamydia pneumoniae_mouse_lungs_GDS2650_microbe:264
Study: GDS2650
